EDEM1
Homo sapiens, CM4AI KOLF21J CRISPRi Gene Perturbation Atlas, Harmonizome

Up-regulated genes (238):
GJC2, CSDC2, NFAM1, SMIM38, RABL3, TNFRSF6B, CAPZB, ABRA, SLC25A2, SLC25A34, OR8H1, DDX43, SPRY3, SGSM3, NFE2, KCNK7, SPATA31C2, OAF, CCL17, SSTR1, GJB5, ICAM4, GUCY2D, CCR3, TRIM55,
ZNF580, SPATA25, IDUA, GPR149, TIGD4, SLCO1C1, LRRIQ3, SENP3, SLC17A4, ANKRD33, HBA1, ZAN, GGACT, SAMD7, BAHCC1, CRIP1, CATSPER1, ATP9A, SPATA9, RSPH1, MYOCOS, FOLR1, GPR150, XCL2, STARD6,
H4C14, DDTL, MS4A4A, SLC25A45, PEAK3, RASGRF1, COLGALT2, HOXD1, KCNE2, CDKN2A, C8orf89, GIMAP5, CNDP1, CAMK2A, CTRB1, ABCB8, PTPRU, UTS2, LIMS1, CHMP7, PCSK1, RASL10A, SPEF1, FOXG1, KCNH8,
ZNF784, MTG1, FOXD1, CBLIF, NSFL1C, TEKT1, COLEC10, PCDHA8, LCN1, SDSL, GARIN6, FAM111B, TNN, PIP, LBHD1, NUTM2B, TAS2R42, HCST, CHI3L2, NDUFA10, TAGLN2, RHOJ, CNTF, LOC124900192, DNAJC3,
DRC1, GATA6, ARL13A, TMEM176B, HAS1, GABRR3, NCAN, MMP28, AKAIN1, MEN1, HMGA1, ACOT7, ZNF582, ADH1C, MRGPRX3, GPR88, PGLYRP2, PNOC, B3GNT8, OR2T8, DYNLT2B, BLID, FMO2, ARL14EPL, TP53AIP1,
CFAP97D2, OR52H1, INSYN1, SETD3, MAS1, SLC40A1, TAFA3, CFAP144, CYP1A2, METAP1D, SYNPO2L, GRAP, COX6C, PNMA6F, ADAMTS14, PER1, RPUSD1, CYP4B1, IL23R, ODF1, ENDOU, MPO, RP1, MGP, DDX10,
NXPE1, SPATA31G1, ITGAX, SPATA46, SEL1L2, XPNPEP2, CCDC110, SMCO3, CDCP2, APOL1, VWA3A, SWAP70, EBF2, LAMB4, SIGLEC15, NBPF10, PKD2L1, BIN2, C6orf58, PARVG, PRAP1, DRP2, SLC7A11, PRR5, TMPRSS15,
PVRIG, C1QTNF9, PTGFR, ZC3H8, RTN4RL1, THEM5, GOLGA6C, PANO1, VWF, DLK1, GAB3, ADORA3, KLK2, PRIMA1, SNTG2, CSNK2A2IP, CDH5, RAB12, ABI3, DYNAP, NLRP7, RSAD2, SLC22A11, DEPP1, OR5B2,
ILDR2, CMKLR1, DUSP13B, APOLD1, COXFA4L2, PRR29, KRT15, SYP, EFCC1, RGS16, OTUD6A, LPAR4, SAMD9, BSND, RBM48, LILRA6, ADRB2, HIC1, LRRC73, MYLK4, SLC25A41, BMP4, GCM1, RNF227, TRIM10,
WWP1, ABCG5, H4C15, TEKT5, ACTL8, PDE6A, CRPPA, SLCO5A1, LY6S, EBI3, UCK1, TBC1D26, TTR
